# CRCGN016_MCF10A.WT.HP_24H:H13

Organism: Homo sapiens
Source: Harmonizome dataset Carcinogenome Chemical Perturbation Carcinogenicity Signatures
Set type: small molecule perturbation
Association: gene-small molecule perturbation associations by differential expression of gene following small molecule perturbation
Measurement: gene expression by L1000 assay

barium chloride dihydrate 101.98 um perturbation at 24 h in MCF10A.WT.HP (Carcinogenome)

Increased expression (12):
- RRS1 (regulator of ribosome synthesis 1)
- DENND2D (DENN domain containing 2D)
- SRC (SRC proto-oncogene, non-receptor tyrosine kinase)
- SPAG4 (sperm associated antigen 4)
- TSEN2 (tRNA splicing endonuclease subunit 2)
- NCK2 (NCK adaptor protein 2)
- BACE2 (beta-secretase 2)
- GRB10 (growth factor receptor bound protein 10)
- AGR2 (anterior gradient 2, protein disulphide isomerase family member)
- PDLIM1 (PDZ and LIM domain 1)
- GFOD1 (Gfo/Idh/MocA-like oxidoreductase domain containing 1)
- PDIA5 (protein disulfide isomerase family A member 5)

Decreased expression (14):
HSPA8, TM9SF3, SCYL3, ADI1, YME1L1, LYPLA1, GADD45B, SLC7A5, PIK3C2B, RPIA, GDF15, SCAND1, PRCP, ARID4B
